Sivelestat (sodium tetrahydrate)_SNU-423
Homo sapiens, Harmonizome dataset Tahoe Therapeutics Tahoe 100M Perturbation Atlas

Sivelestat (sodium tetrahydrate) perturbation in SNU-423 cell line (Tahoe Therapeutics)

Set type: drug perturbation
Association: gene-drug perturbation associations by differential expression of gene following drug perturbation
Measurement: gene expression by RNA-seq

Increased expression (100):
SOD2, FN1, DCBLD2, NAMPT, FNDC3B, ELL2, PHLDB2, ITGB1, IGFN1, EXT1, RTN4, HIF1A, EDIL3, STAT1, BICC1, MSN, VCL, MYH9, SMAD3, TENT5A, MX1, AHR, PARP14, TNS3, FLNB,
USP9X, NR3C1, PTPN12, CCNL1, JMJD1C, KLF7, THBS1, PLOD2, HIVEP2, RIGI, IFIT3, ARRDC3, RBM39, PDE10A, RB1CC1, ATP2B1, SPTBN1, TNIP1, CLIC4, TXNRD1, VMP1, ZNFX1, NRIP1, TRIP12, OSMR,
SFTPA2, STAT3, NFKBIZ, RNF213, FHIP1A, CTNND1, KDM6A, CTNNB1, ATP13A3, ICAM1, MCL1, LDHA, GALNT2, POLR2A, IFIT2, IL6ST, ACTN1, DENND5A, PPARD, ZNF292, DDX60L, VCAN, SBF2, ARF4, FOXO3,
NCOA7, DSCAM, VEGFA, C3, CDCP1, MKI67, TFPI, EIF2AK2, SPSB1, DCBLD1, LOXL2, TXNIP, METTL15, CASK, ZFAND3, FTH1, CDK17, PLSCR1, FAM3C, SDC4, IL1RAP, SCD, ARID5B, UBA6, DUSP5

Decreased expression (100):
VIM TPT1 FTL KCNMA1 TMSB10 HMGA2 RPS12 NAP1L1 RPS6 IER3 CDH13 RPL37A HSP90B1 RPS8 MARCKS MT2A FRMD4A HSP90AB1 IQCJ-SCHIP1 RPL26 HSPA5 RPS3 RPL23 RPLP1 RPLP2
HLA-B TMSB4X INTS6 RPL35A NPM1 RPL12 RPS24 B2M PTMA RPL9 HSP90AA1 RPL5 RAB7A RPL36A RPL7A RPS4X GLIS3 FRMPD4 RPL11 RPS19 RACK1 TRIO AGAP1 RPL19 SLC38A1
IGFBP3 RPL37 RPLP0 CCBE1 RPS27A MAGI2 ACTG1 SFRP1 RPL27A RPL36 RPS17 CALR HSPD1 RPS25 RPL7 AKAP12 EIF1 CANX RPL35 ARFGAP3 ARL4C SQSTM1 STC1 TMEM132D AFF3
EGFR RPL31 RPL27 GNAS RPS13 IARS1 RPS23 RPS10 RPS14 RPL17-C18orf32 RPL32 RPL18 GOLGA4 MACF1 RPS20 SLC35F3 HMGA1 DTNA RND3 CD44 TCEAL9 MORF4L2 HLA-A RPS29 ST13
